Sulfaphenazole
Homo sapiens, Enrichr library LINCS L1000 Chem Pert Consensus Sigs

Set type: genes differentially expressed after treatment with a drug or compound
Resource: https://maayanlab.cloud/sigcom-lincs/#/Download

Up-regulated or higher (246):
ACAD8, ACE2, ACOX1, ACP6, ACSL4, ACSL5, ADAM9, ADRB2, AGR2, AGT, ALOX5AP, AMACR, ANXA3, ANXA5, APLP2, APOH, AQP3, ARHGDIB, ASB9, ATP6AP1, AVL9, B4GALT5, BASP1, BCAP31, BHLHE41,
BRCC3, BST2, C1RL, C2CD5, C4BPA, CANT1, CASP10, CBX1, CCN1, CD320, CDC42EP4, CEACAM1, CES1, CETN2, CFI, CHI3L1, CIAO3, CKB, CLIC3, CLU, CP, CPM, CRYBG1, CX3CL1, CXADR,
CXCL10, CXCL9, CYP4B1, DCUN1D4, DDX5, DESI2, DIO2, DKC1, DMD, DPP4, ECPAS, ELF3, EMP1, EMP3, ENO2, ESR1, ETNK1, EYA2, FABP1, FASN, FBXO11, FGFR3, FOLR1, FZD5, GABRP,
GBP1, GBP2, GLDC, GNAS, GNLY, GOLM1, GPM6B, GREB1, GSDME, GSPT2, HEATR1, HLA-B, HMG20B, HP, HSD17B4, HSPA6, HYOU1, ID4, IDO1, IFI16, IFI27, IGFBP1, IGFBP4, IL1RAP, IL32,
JCHAIN, KCNN4, KIAA0040, KIF13B, KLK10, KRT14, KRT15, KRT17, KRT7, LAMA5, LAMB1, LAMB2, LAMC1, LAMC2, LAPTM4B, LGALS3BP, LRIG1, LRP4, LRRC59, LTF, LY75, LYPLA1, MAGEA1, MAGEA3, MAGEA6,
MALL, MAMLD1, MAOA, MARCKSL1, MBIP, MECOM, MET, MLLT3, MMD, MMP7, MMRN1, MPZL2, MSLN, MSN, MSX1, MT1H, MT1X, MTMR1, MTR, MUC16, MYBPC1, NAMPT, NAT1, NDP, NEDD9,
NELL2, NES, NFE2L3, NKX2-1, NUCB1, NUP85, OGFOD3, OLFM4, OPN3, ORM1, P4HB, P4HTM, PAEP, PAPSS1, PCSK5, PDCD4, PEX11A, PFKFB3, PGD, PHLDA2, PI3, PLAAT3, PLCB1, PLCE1, PLEKHA5,
PLPP2, PLS1, PLTP, PODXL, PPA1, PPL, PPP1R13B, PPP2R1B, PSTPIP2, PTCH1, PTX3, PUF60, PUS7, RAD51AP1, RAPGEF2, RASA1, RBM34, RBM47, RBM6, RBPMS, RCOR1, RESF1, RGCC, RRAS2, S100A12,
S100A2, SALL1, SCPEP1, SEC14L1, SERPINA1, SERPINE2, SIRT3, SLC1A3, SLC25A13, SLC34A2, SLCO1B3, SLPI, SMC1A, SORBS2, SOX17, SOX9, SPAG1, SRGN, STAP2, STK17A, SUB1, TACSTD2, TAPBP, TARP, TBC1D4,
TCEA1, TCIM, TGM2, TJP2, TM2D3, TM4SF1, TNFSF10, TNS3, TOP1, UBA1, UGT2B4, USP6NL, UTP14A, VAMP7, VBP1, WEE1, WNK1, WNT5A, WWC1, XPO7, ZNF185

Down-regulated or lower (242):
ABHD10, ACAT2, ACOT7, ACTA2, ACTC1, ACTG2, ADM, AK1, AKAP12, AKR1C1, AKR1C2, AKR1C3, ALCAM, ALDH1A3, ANGPT1, AP1S1, AP1S2, APH1A, ASCL1, ATP5F1C, ATP8B1, BBX, BLNK, C1QTNF3, C2CD2,
C7, CA2, CALCA, CASP2, CCL19, CCNB1IP1, CD300A, CD34, CD36, CD52, CD83, CDC20, CDC25B, CDKN3, CEBPG, CEMIP, CEPT1, CHAC1, CHGB, CHRDL1, CKS1B, CNN1, CNTN1, COL15A1, COL2A1,
CPE, CRABP1, CREM, CTSZ, CXCL12, CYB5A, CYB5R2, CYP26B1, DACT1, DCLRE1C, DCN, DDIT3, DDR2, DES, DHRS2, DIP2A, DIP2C, DLK1, DLST, DSE, DYRK2, EDNRA, EIF2S3, EIF3G, EIF5A,
EPN2, EPYC, ETFA, F3, FA2H, FABP4, FADS1, FAR2, FBXW12, FGF13, FGL2, FHL1, FOXC1, FOXF1, FOXN3, FRY, FRZB, FYB1, G0S2, GATA6, GATC, GINS4, GOT1, GPX3, GREM1,
GTF2H3, GTPBP8, GYPC, HBB, HBD, HLA-DQA1, HNRNPL, HOXC6, HSPA2, IARS2, IDI1, IFI6, IFRD2, IGFBP5, IMPA2, ISL1, ITPR1, JUP, KCNE4, KDM5D, KHDRBS3, KIAA0513, KIF1A, LDB3, LMOD1,
LPP, LRCH4, LXN, LYRM4, LYZ, MAGEH1, MAGOH, MAN1A1, MAP1LC3B, MAP7, MEF2C, MGP, MGST3, MIS18A, MN1, MPC1, MPO, MSRB2, MUC2, MUC5AC, MYH11, MYLK, MYOC, NCAM1, NEFM,
NOSIP, NOTCH1, NPY, NR3C1, NR4A2, NUPR1, NUTF2, OAT, PCDH9, PCP4, PCSK1, PDLIM3, PDSS1, PEG3, PHKA1, PHYH, PIGP, PIN1, PLA2G2A, PLN, POSTN, PPP3CA, PPP3R1, PRKCB, PROM1,
PRPH, PRR11, PRSS3, PRUNE2, PTGIS, QSOX1, RAB5C, RARRES1, RBBP4, RBP1, RCAN1, RCAN2, REG1A, RGS4, RGS5, RNASE6, RNF125, S100A7, SCD5, SCG2, SEMA3C, SERPINF1, SHC1, SKAP2, SLC2A10,
SLC38A1, SLC38A2, SNAP25, SPARCL1, SPINK4, SPP1, SRC, SRSF10, SSR3, STAG3, STK10, STK39, STMN2, SVIL, SYT1, TAGLN, TAGLN3, TBX3, TBXA2R, TFF1, THBS2, TIMM9, TMEM47, TOX3, TPBG,
TPD52L1, TPM2, TSPYL5, TUBB2A, TUBB2B, UCHL1, UFD1, ULK2, WSB1, XYLT1, ZMAT3, ZNF160, ZNF331, ZNF652, ZNF721, ZNF91, ZNF93
